Organism: Rattus norvegicus
Source: Enrichr library TG GATES 2020
Set type: genes differentially expressed in rat or human cells and tissues after a compound
Resource: https://toxico.nibiohn.go.jp/english/

Genes (799):
2610008E11Rikl, Abca8a, Abcb1a, Abcb6, Abcc3, Abcc6, Abcc8, Abhd2, Abhd4, Abi3bp, Acacb, Acad9, Dap, Acer3, Aco1, Acot2, Acot4, Acox3, Acsm2, Acyp2, Adam15, Adamts9, Adgre1, Adgrf5, Adh1c,
Adh4, Adhfe1, Adora1, Adora2b, Afm, Ago1, Agxt, Agxt2, Aif1, Akap8l, Akr1b7, Akr7a3, Alas2, Albfm1, Aldh1a1, Aldh1a3, Aldh1b1, Aldh3a1, Amacr, Ang, Ankhd1, Ano7, Anxa3, Anxa7, Aox1,
Ap1s2, Ap3s2, Apaf1, Apbb1ip, Aplnr, Apoa4, Apoa5, Apol7a, App, Appbp2, Aqp1, Aqp7, Por, Arfrp1, Arhgap32, Arhgap6, Arhgap9, Arhgef28, Arl13b, Arl4d, Arl6ip1, Arpp19, Arrdc1, Arsk, Asb5,
Aspg, Atp11c, Atp2b2, Atp5if1, Atp6v1g1, Atp8a1, Atrn, Atrnl1, Aurkb, Avpi1, Axl, B2m, B4galnt1, Bbs1, BCL2A1A, Bcl6b, Bco1, Bdh2, Bfar, Bmf, Bmp2k, Bmp5, Bnip2, Bnip3l, Bola3,
Borcs8, Bptf, C11h21orf91, C11h3orf70, C1h19orf33, C1qa, C1qb, C1qc, Ca2, Ca3, Camk2d, Capg, Cav2, Cavin3, Ccar1, Ccdc80, Ccl6, Ccn4, Ccna2, Ccnb1, Ccnb2, Ccnd1, Ccng2, Cct6a, Cd163,
Cd200r1, Cd200r1l, Cd276, Cd302, Cd38, Cd4, Cd48, Cd53, Cd5l, Cd68, Cd74, Cdc14a, Cdc25b, Cdc50b, Cdca7, Cdk14, Cdkl5, Cdkn1a, Cdkn2aip, Cdkn3, Cebpd, Cep76, Cetn4, Cfd, Cfhr1,
Cfhr4, Chac2, Chchd6, Chd1l, Chic1, Chmp1b, Chsy1, Cib2, Cidea, Cimap1b, Cldn10, Clec14a, Clec4a1, Clec4a2, Clec4a3, Clec4f, Cltb, Clybl, Cmtm6, Cnppd1, Col14a1, Col18a1, Col1a2, Col3a1, Col5a2,
Col6a1, Col6a2, Col6a3, Colec11, Comtd1, Copz2, Coq10a, Coq5, Cotl1, Cpsf6, Cpsf7, Cpt1a, Creb3, Creb3l2, Creg1, Crem, Cryab, Cryl1, Csf1r, Csgalnact1, Csrp1, Cst3, Ctf1, Ctla2a, Ctsa,
Ctsd, Ctse, Ctsh, Ctss, Cxcl12, Cxxc1, Cybb, Cyfip2, Cyp17a1, Cyp1a1, Cyp1a2, Cyp2a1, Cyp2j4, Cyp2t1, Cyp2u1, Cyp3a23-3a1, Cyp3a9, Cyp8b1, Cyrib, Dab1, Dact2, Ddi2, Ddx60, Decr1, Dhrs1,
Dio1, Dipk2a, Dock10, Dpyd, Dstl1, Dusp1, Dusp19, Dzip3, Ebpl, Eci1, Ecm1, Ecpas, Ect2, Eeig2, Ehbp1, Ehbp1l1, Lbp, Eif4ebp2, Eif4ebp3, Entpd5, Epb41l1, Epcam, Ephx1, Erp44, Evi2b,
Extl1, F8, Fabp2, Fabp7, Fads2, Fam117b, Fam13b, Fam89a, Fastkd2, Fbn1, Fbxo33, Fbxo46, Fcer1g, Fcgr1a, Fcgr3a, Fcna, Fgf1, Fgfr4, Fgl2, Fkbp8, Flii, Flvcr2, Fmo1, Fmo5, Folr2,
Fubp1, Fxyd2, Fyb1, Gaa, Gadd45a, Gask1b, Gatc, Gatm, Gbgt1, Gbp2, Gca, Gclc, Gcnt1, Gcsam, Gfra2, Ggt1, Ghrl, Gjd3, Glipr1, Glrx, Gls, Gls2, Glyatl2, Glyctk, Gna14, Gnat3,
Gnmt, Got1, Gpld1, Gpr146, Gpr37, Gpx2, Gramd2b, Grb7, Grin2c, Gsr, Gss, Gstcd, Gsta3, Gstm2, Gsta4, Gstm3, Gstm4, Gstp1, Gstp3, Gstt1, Gstt3, Gucy1a1, Gucy1b1, Gucy1b2, Gulo, Gulp1,
Gzma, H1f0, H1f10, H2AW, H6pd, Hao2, Hbb-b1, Hck, Hdac2, Hdc, Hebp2, Hes1, Hgd, Hibch, Hip1, Hnrnpa1, Homer1, Hopx, Hpgds, Hprt1, Hscb, Hsdl2, Hspb1, Htatip2, Htra1,
Hus1, Hyal3, Hyls1, Iars2, Id4, IFI211, Ifit3, Ifitm1, Ifitm3, Ifnar1, Ifngr1, Ift122, Igf2bp3, Igfals, Igfbp1, Igfbp3, Igfbp7, Igsf6, Il17ra, Il18bp, Ilf2, Impa2, Inhba, Inhbc, Iqgap1,
Irf2bp2, Isg20, Islr, Isyna1, Itgal, Itgav, Itgb2, Jcad, Kiaa0040, Kif13a, Kif20a, Kif20b, Kifc3, Klf9, Klhl18, Klhl23, Knstrn, Krt87, Kxd1, Kyat1, Kynu, Lama2, Laptm4b, Laptm5, Lcp1,
Lcp2, Ldlrad4, Lgals3bp, Lgsn, Lhfpl1, Lhx2, Lilra5, Lipc, LOC100366216, LOC100910973, LOC100911030, LOC100911498, LOC100911506, LOC100912031, LOC102546432, LOC102546766, LOC102550606, LOC102554026, LOC102554398, LOC102557498, LOC134484068, LOC501038, Lox, Loxl2, Lrat,
Lrg1, Lrp1, Lrp3, Lrrc51, Lsm10, Lst1, Ly6e, Ly86, Lyplal1, Lyrm2, Maf1, Mafb, Map4k3, Map4k4, Mapkapk2, Marcks, Masp2, Mbtd1, Mcm10, Mdfic, Me1, Mfap3, Mgat4b, Mgp, Mgst2,
Mlec, Mmd2, Mmp2, Mmut, Mreg, Mrpl24, Mrpl47, Mrpl49, Mrpl50, Mrps18b, Mrps2, Mrps33, Mrrf, Ms4a6a, Msi2, Msrb3, Mturn, Mup4l1, MUP8, Mx1, Mx2, Nap1l1, Napsa, Nckap1l, Ncoa7,
Nectin2, Nectin3, Neu2, Neurl3, Nfia, Nid2, Nipbl, Nit1, Nlk, Nob1, Nol3, Nox4, Npas2, Npl, Nqo1, Nr3c1, Nrep, Nsmce3, Nt5e, Nudt6, Nuf2, Nusap1, Oaf, Obi1, Obp3,
Ola1, Olr59, Osbpl3, Ostm1, Otulinl, P2ry12, Pak1ip1, Papss2, Paqr9, Parp8, Pck1, Pck2, Pcnx4, Pdcl3, Pde4b, Pdgfra, Pdgfrb, Pdpk1, Pelo, Pgp, Pi4k2b, Pik3c2g, Pilra, Pim3, Pkib,
Pklr, Pla2g12a, Pla2g3, Pla2g4a, Plau, Pld4, Plin2, Plin3, Plpp3, Plscr1, Plscr2, Pltp, Plvap, Pm20d1, Pm20d2, Pmm1, Pnisr, Pold4, Polr1f, Pomp, Popdc2, Ppl, Ppp2r1b, Pptc7, Prcp,
Prf1, Prkab1, Prkcb, Prodh1, Prodh2, Prpf4b, Prps1, Prtg, Prune2, Psma1, Psma2, Psma4, Psma5, Psma6, Psma7, Psmb1, Psmb3, Psmb4, Psmb5, Psmb7, Psmc4, Psmc5, Psmd14, Psmd2, Psmd4,
Pter, Ptgs1, Pth1r, Ptn, Ptpn18, Ptpn21, Ptprc, Ptprf, Ptprm, Ptprs, Ptrh2, Pttg1, Pum2, Purb, Pycard, R3hdm2, Rab1b, Rab3d, Rac2, Raph1, Rarres2, Rb1, Rbms1, Rcan2, Rcn2,
Rdh5, Reep6, Reln, Rex1bd, Rexo2, Rgs10, Rhbdd3, Rnase4, Rnasel, Rnf144b, Rnf207, Robo2, Rsad2, Rsbn1, RT1-Ba, RT1-CE5, RT1-Da, RT1-Db1, Rt1-ec2, RT1-S3, Rufy3, Rxrg, Samd9l2, Scd, Sds,
Sec13, Selenbp1, Sema6a, Sema6d, Senp7, Serinc5, Serpina11, Serpina6, Serpine2, Serping1, Sez6, Sh3bp5, Shisa3, Siglecf, Sik2, Sirt4, Slc10a2, Slc13a3, Slc13a4, Slc16a7, Slc17a1, Slc17a3, Slc1a2, Slc22a30, Slc22a8,
Slc25a13, Slc25a15, Slc25a25, Slc25a36, Slc27a5, Slc30a1, Slc30a10, Slc31a2, Slc35e3, Slc38a2, Slc39a11, Ca1, Slc43a1, Slc48a1, Slc6a6, Slc6a9, Slc7a5, Slc8a1, Slco1a4, Slco1a6, Slfn2, Slfn3, Slfn5, Smagp, Smc2,
Smchd1, Snx10, Snx11, Snx14, Sod3, Sparc, Spast, Spin2b, Spink1, Sqstm1, Srcap, Srek1ip1, Srsf1, Srxn1, Stac3, Steap4, Stk10, Stk17b, Stn1, Ston2, Sulf2, Sult1c2a, Sult1c3, Sult2a6, Sumf2,
Syf2, Syngr1, Tacc3, Tango2, Tatdn3, Tceal1, Tcf7l2, TCPM1, Tcta, Tctn1, Tent5a, Tet3, Tfcp2, Tfdp2, Tfec, Tfrc, Tgfbr1, Thbd, Thnsl1, Thnsl2, Thoc5, TIC1, Tie1, Tifab, Timm10b,
Timp2, Tkfc, Tlcd1, Tlk1, Tlr4, Tm6sf1, Tmem134, TMEM170, Tmem179, Tmem205, Tmem38b, Tmem79, Tmem86a, Tmem97, Tmt1b, Tnrc6a, Tob2, Tpm3, Traf1, Trak1, Trappc2, Trhde, TRIM34B, Trim37, Trpv1,
Trub1, Tsc22d1, Tsc22d3, Tsku, Tspan13, Tspan8, Tstd3, Ttpal, Txn1, Txnip, Tyrobp, Ubl4a, Ucp2, Ufd1, Ugdh, Uggt1, Ugt2a1, Ugt2b1, Ugt2b34, Ugt2b34l1, Usp14, Usp9x, Vipr1, Vopp1, Vxn,
Wfdc3, Wipf1, Wsb1, Wwc3, Xk, Xrn1, Yipf3, Ypel3, Zbtb34, Zbtb35, Zbtb39, Zcchc24, Zdhhc2, Zdhhc23, Zeb2, Zfhx3, Zfp207, Zfp236, Zkscan1, Zkscan3, Zscan5b, Zwint

Set: 3d OPZ
